Gene list: Dengue Fever DOID-12206 human GSE51808 sample 447
Species: Homo sapiens
Database: Enrichr library Disease Perturbations from GEO
Study: GSE51808
Set type: genes differentially expressed in disease samples or models against controls
Resource: http://www.ncbi.nlm.nih.gov/geo/

Up-regulated or higher (334):
ACOT4, ACP2, ADA, ADAMDEC1, AIM2, ALG14, ALYREF, ANKRD22, ANKRD45, ANLN, APOBEC3A, APOL3, APOL6, ARHGAP42, ASPM, AURKB, AXL, BAK1, BAMBI, BATF2, BIRC5, BUB1B, C1QA, C1QB, C1QC,
C2, CASP7, CAV1, CCL2, CCL8, CCNA1, CCNA2, CCNB1, CD36, CD38, CDC20, CDC45, CDC6, CDCA2, CDCA3, CDCA5, CDCA8, CDK1, CDKN3, CDT1, CENPA, CENPE, CENPM, CENPS, CENPU,
CENPW, CEP55, CES1, CHEK1, CKS1B, CKS2, CMPK2, COXFA4L3, CREM, CTSL, CXCL10, CXCL11, CYAT1, CYP51A1, DCPS, DDB2, DDIT4, DDX3Y, DDX60, DEFB1, DEPDC1, DEPDC1B, DEPP1, DHCR24, DHX58,
DLGAP5, DNASE2, DTL, DUSP5, E2F8, EIF1AY, EPSTI1, ESPL1, ETV7, EXO1, EZH2, FABP5, FAM20A, FAM225A, FANCI, FBXO5, FBXO6, FDXR, FEN1, FGF13, FOXM1, G0S2, GALM, GAS6, GBP1,
GBP1P1, GGH, GINS1, GLDC, GLMP, GMNN, GPR84, GPRC5D, GRAMD1B, GZMB, H1-0, H2BC17, H4C15, HAVCR2, HELLS, HESX1, HJURP, HMGB3, HMMR, HSP90B1, ID1, IFI27, IFI27L1, IFI35, IFI44,
IFI44L, IFI6, IFIT3, IGH, IGHG1, IGHG2, IGHG4, IGHV4-31, IGK, IGKV1D-13, IGKV3-20, IGKV3D-15, IGKV4-1, IGLJ3, IGLL1, IGLV1-44, IGLV2-23, IGLV3-16, IGLV4-60, IGLV6-57, IL12RB2, IRF7, ISG15, ITM2C, JUP,
KCTD14, KDM5D, KIF11, KIF14, KIF15, KIF18A, KIF18B, KIF20A, KIF23, KIF2C, KIF4A, KIR2DL4, KLF10, L1TD1, LAG3, LAMC1, LAMP3, LAP3, LGALS3BP, LGMN, LINC00467, LINC00487, LINC01093, LOC100130100, LOC100132910,
LOC100287723, LOC100289612, LOC100290320, LOC100290375, LOC100290557, LOC100291190, LOC100292999, LOC100293440, LOC652493, LOC652494, LOC729810, LOC730101, LY6E, MAD2L1, MANF, MARCO, MASTL, MCM10, MCM2, MCM4, MELK, MILR1, MKI67, MND1, MPO,
MS4A4A, MT1E, MT1F, MT1HL1, MT1X, MT2A, MTFR2, MTHFD2, MX1, MYBL2, MYCT1, MYDGF, MYOF, MZB1, NAP1L5, NCAPG, NCAPG2, NCAPH, NDC80, NEFH, NEK2, NET1, NEXN, NLRP2, NME1,
NR1H3, NRN1, NUF2, NUSAP1, OAS1, OAS2, OAS3, OASL, OIP5, ORC1, ORC6, OTOF, PALM2AKAP2, PBK, PCLAF, PCNA, PDIA4, PDIA5, PDIA6, PGAP1, PHGDH, PINLYP, PKHD1L1, PLAC8, PLK4,
PLS3, PNPT1, POLE2, POLQ, PRC1, PRDX4, PSAT1, PTTG1, PTTG3P, RAD51AP1, RBBP8, RGL1, RIN2, RMI2, RNASE2, RPS4Y1, RRM2, RSAD2, RTP4, RUMY3, SACK1D, SCARB2, SCO2, SDC1, SDF2L1,
SDSL, SEC11C, SEC61A1, SELENOS, SERPING1, SGO2, SHCBP1, SIGLEC1, SIL1, SKA1, SKA3, SLAMF7, SLC12A8, SLC16A14, SLC3A2, SPAG5, SPATS2, SPATS2L, SPC25, STIL, TCF19, TCN2, TFEC, TGM1, TIMM10,
TIPIN, TK1, TLR7, TMEM255A, TMT1B, TNFRSF13B, TNFRSF17, TNNT1, TOP2A, TPX2, TRIP13, TRPM4, TTK, TTTY15, TUBG1, TXLNGY, TXNDC11, TXNDC5, TYMS, UBE2C, UBE2S, UBE2T, UCK2, UHRF1, USP18,
USP30-AS1, USP9Y, UTY, VEGFC, XAF1, ZBP1, ZNF684, ZWILCH, ZWINT

Down-regulated or lower (265):
RUNDC3A TOPORS TIGD3 UTS2 RTN1 TCP11L2 FAM110C PVALB PI3 LINC00926 SNCA MYOM2 OR2W3 NECAB2 HLA-DPB2 LOC100128751 CAVIN2 LRRC75A FLJ12120 BAG1 LOC100130725 HBBP1 KIT PTGS2 XIST
STRADB SLC46A2 SLPI VPREB3 CBX7 PTAFR MIMS2 FOXO3 FCRL1 ARHGEF40 CCR3 TSPAN5 NELL2 TSIX HTATSF1P2 GCSAM LOC101928893 BBS10 SGK1 SPX PTPRN2 CD302 PBX1 CD200 CPNE2
R3HDM4 WLS ALPL LOC100289230 ADGRE3 RNF182 FADS3 TCL1A RNF175 HLA-DQA1 JAML PHOSPHO1 AMIGO1 CHI3L1 FKBP8 TMEM45B ASCC2 PLAAT1 TMOD1 KCNJ2 CCN3 DCAF12 F2RL1 IL1R2 ECRG4
YBX3 SPINK2 CREB5 MAP7 MBOAT2 HBG2 FBXO7 LYL1 NFXL1 HBB FOXO3B HBA1 LINC01094 HAGH TNFRSF10C KLF1 P2RY13 DGAT2 TREM1 BCL2L1 AHSP MIR181A2HG MAP3K7CL REPS2 DPEP2
PLEKHG1 CD1C FOLR3 TRIM58 C19orf33 MYL4 RPGRIP1 TAFA1 C4BPA ALAS2 LRRN3 RNF10 GGTA1P GUCD1 IL1RAP KISS1R ADIPOR1 PRAG1 PROK2 GYPC OAZ2 C17orf100 ANK1 SELENBP1 NT5E
MPP1 LOC286087 ID3 ADGRD1 LOC254896 MLH3 MXI1 SULF2 UBXN6 FCRLA IKBIP ST6GALNAC2 CAMK1D TMEM164 GMPR GRAMD1C MAP2K3 KBTBD7 OLIG1 ISL2 BEND2 ABCC13 MKRN1 ITLN1 TSPAN2
SLC4A1 NIBAN1 CFAP161 LOC285628 KLRB1 UBBP2 TMLHE-AS1 LOC646470 SMIM24 BLVRB INKA2 FRAT1 LOC100289420 LOC643072 HCG27 LEF1-AS1 CRIP2 AOC2 LINC01088 CACNA2D3 CNTNAP3B ORM1 PLEK2 TTC9 PDZK1IP1
MBNL3 MS4A3 CYBRD1 HBZ XCL2 PROS1 PINK1 RPGR ZFP3 MIR23AHG ZNF23 WDR5B SRRD PRSS33 CEP19 CXCL1 TRBV27 VWCE SLC14A1 IMPA2 GPR146 HCAR3 LOC283588 DPEP3 CPPED1
ADRB2 YPEL3 EPHX2 NAP1L3 ODAD4 KRT1 MME EPB42 SHARPIN DEFA3 OSBP2 SLC6A8 HEY1 SLC25A39 RFLNB CMTM2 KATNBL1 MARCHF8 RPH3A NOG IL1B CA4 KRT23 SLC45A4 FLJ44896
CPA3 CCNJL AOC3 SH3BGRL2 THBD CASS4 DMTN NPRL3 TAGLN2 DUSP6 IL13RA1 PLVAP ALDH5A1 KBTBD6 HBQ1 GLRX5 RUBCNL HDC SDC2 CCR6 NINJ2 MS4A1 FKBP1B JAZF1 LOC439911
MGAM SLC25A37 HBD MICAL2 CNTNAP3 BANK1 SIGLEC17P GNAZ FRAT2 FCGBP LOC729083 ELAPOR1 LOC100286909 SESN3 CD24
